# BRD-K34985200

Organism: Homo sapiens
Source: Harmonizome dataset LINCS L1000 CMAP Chemical Perturbation Consensus Signatures
Set type: small molecule perturbation
Association: gene-small molecule associations by differential expression of gene following small molecule perturbation
Measurement: gene expression by L1000 assay

Increased expression (54):
CD40, HSD17B10, APBB2, RPS4Y1, CLPX, CMKLR1, CISH, ENOSF1, INTS14, USP3, CYP2C8, SCIN, GNAI1, PACRG, SLAMF8, LRRC8E, BLNK, CD28, HEXA, MYOC, USP53, POLR1C, CXCR6, USP9Y, SRD5A3,
DPYD, PPIB, HOXB5, ABCF2, KDM5D, SEC14L4, HEATR1, TRA2A, PPP1R9A, CYP27B1, ALOX15, HEXA-AS1, CCDC198, TFEC, KLKB1, GRHL2, PPP1R16B, SMURF2, TNFSF15, ST3GAL6, PRDM11, GPR88, IL18, SAMSN1, SLC43A3,
MPZL2, FAF1, STAG3, HSD11B1

Decreased expression (63):
XIC TOPBP1 METRN IL11RA ACYP1 RNF44 ALK ADGRE3 ZNF556 MAPK7 TBC1D31 C11orf21 BLK ELOVL6 MARCKSL1 APOBR GPR37L1 MCOLN1 CLCN2 MEP1A NHEJ1 PLS1 POPDC3 NCOA1 S100A6
LAIR2 FEZ1 CPAP CD40LG SLC26A3 PANK3 MARCKS ARHGAP26 LSM14B GPA33 CLCA1 NPTXR FXYD3 PLGRKT SMC6 JAM2 CDH17 PKNOX2 ADH5 ASTE1 CEP63 PLSCR4 ARHGEF18 SLC1A4 NSD2
CETN1 SYT11 SLC6A4 CDHR2 GUCA2A MACIR HIC2 POGLUT1 PXMP2 LYN SI ANXA13 MYO16
